# BB-86-BE39_0.1uM

Organism: Homo sapiens
Source: Harmonizome dataset NIBR DRUG-seq U2OS MoA Box Gene Expression Profiles
Set type: drug perturbation
Association: gene-drug perturbation associations by differential expression of gene following drug perturbation
Measurement: gene expression by RNA-seq

Dose=0.1uM, Colchicine, Tubulin Polymerase Inhibitors targeting TUBA4A, TUBB2A, TUBA1A, TUBA1B, TUBB3, TUBB4A, TUBB4B, TUBB1, TUBB6, TUBA1C, TUBA3E, TUBA3D, TUBB, TUBB8, TUBB2B, TUBA3C, TUBG1, TUBG2, TUBD1, TUBA8 (Novartis, 6167)

Increased expression (612):
KRT17, MT2A, TAGLN, CDC20, TIMP1, ATP6V0B, UPP1, HRNR, CSRP1, KRT18, CCL3, PFDN2, ZNF593, SDC4, KISS1, TGM2, PLAUR, KRTAP2-3, NOP16, PDLIM4, KRT34, C11orf24, SPHK1, SMAGP, PHLDA2,
PFN1, LINC02762, SLC52A2, AUP1, EIF6, YIF1A, ARFGAP1, SLC3A2, RANGAP1, HMGA1, ZYX, MAPKAPK2, BUD31, TM4SF1, CIB1, ETV4, PLEC, IMP4, CD63, ITPA, EFHD2, TPM2, PCSK7, TSPO, IL24,
GADD45GIP1, LSM7, TIMM13, RHOF, MYL9, RPS19BP1, DVL1, GSTP1, IRAK1, TMEM147, PRR9, FGF1, SSR3, TOMM40, UBB, PHC2, SNRPB, SYNGR2, LGALS1, CSNK1E, ADRM1, ARPC4-TTLL3, RHOC, CIAO2B, KIFC3,
EIF3G, DMBT1, COTL1, OSBP2, IL11, GUK1, ACTG1, ARPC1B, MUC12, WDR46, CLMB, ESM1, CCL4, ERCC1, LMNA, MFSD2B, HGS, CD59, UBALD2, ATOX1, MRPS34, TNFRSF12A, RPS2, PIM3, RPS15,
ARC, LSM10, MTCH1, TRPM2, SNU13, EPHA2, BOP1, SLC39A13, NDUFB7, SYTL3, RPL8, TRAF1, SERTAD1, S100A6, MAP2K3, SCO2, TPD52L2, ZNRD2, EEF1AKMT4, MYDGF, PSMB6, RUVBL2, HSD17B10, NANS, ARID5A,
PSMG3, COPE, UBTD1, RRP12, KRT15, INF2, WDR1, TBCB, HMOX2, EIF4EBP1, RACK1, SEC61A1, HBEGF, GLRX, EXTL3, FAU, RPS9, PPP1R14B, PES1, SMIM29, IL32, VGF, RPS5, TROAP, SSR4,
NUDC, RELB, ATG101, NME1, FOXD1, PPY, BCL2A1, TMEM205, NDUFA11, AURKAIP1, MRPL41, DDX41, CTPS1, SELENOM, PRRX2, ASL, SZRD1, CTTN, TRAF4, TCIM, GSTO1, MAFF, S100A9, IFITM3, MFSD12,
PSMB3, KLF16, ACTR1A, TMED3, PQBP1, PSMD2, PPIB, TNIP1, COMMD5, RNF145, PTPRF, ELOVL1, INSL4, CCNI, HPCAL1, MZT2A, NME1-NME2, IL18, GPSM1, NR4A3, RBM42, TMEM158, BAK1, CDC42EP1, GPR176,
DNLZ, NDUFS7, RPL37A, ZNHIT1, NOSIP, GIT1, FOSL1, E2F4, ATAD3B, CST3, CD44, SRMS, C19orf33, EMP3, EXOSC4, BAG6, TAGLN2, MZT2B, B4GALT2, TMEM208, NEDD4L, DHX37, EIF5AL1, GAPDH, NR4A1,
RAB35, GPR3, SH3GL1, IER3, PLIN3, NOC4L, BLOC1S1, TNFAIP1, POLR3H, PLAU, CTU1, MRPL52, DUS1L, NHP2, CDC34, RSL1D1, PUF60, DGKD, SEMA7A, APRT, PRMT1, CARD19, NUBP2, RRP9, IFRD2,
KCNMA1, SNRPD2, WDR74, TRIB3, DMAC1, CD81, ALPL, MCRIP1, EMILIN2, MFGE8, METTL26, NLRP3, DDX39A, CD82, FKBP2, CD320, PPM1F, CDK2AP2, SLAMF9, PSMC3, LAMTOR1, MRPS2, MTLN, STARD3, TIMM17B,
AHSA1, UBE2M, C12orf42, PSMA7, RNF181, NECTIN2, CLTB, C19orf53, FAM50A, MLF2, SLC66A2, NPDC1, SH3BGRL3, EXT1, FXYD5, COX8A, POP7, TIMM44, TGFB1I1, PSMB7, ATP5F1D, ITGA3, AAR2, PLEKHM2, YDJC,
AAK1, ARFRP1, SLC19A1, SLC25A37, NAA10, S100A11, TEAD4, RER1, RANGRF, NFKBIE, HLA-E, RPL18, IMPDH1, DDX56, STK11, CORO7-PAM16, LIMK2, BIRC5, MAP7D1, PLOD3, LRRC59, MRPS25, TOMM5, NDUFB9, MRPL14,
MCRIP2, AGPAT2, OTOP2, KCNN4, DAPK3, ANTKMT, IPO4, PI4KB, TOMM34, CCNB1, FARSA, GLIPR1, COX6B1, HSPBP1, PIEZO1, TPTEP2-CSNK1E, SCYL1, AAMP, PIGT, RAC2, MICOS13, MAF1, SLC25A19, ZNF598, RPL35,
ITGA5, GMPPA, TANK, PPIF, KCNG1, PLK1, UBXN1, RNASEK, CHPF, GRK6, EHD1, GOLT1A, NNMT, NCLN, ACTN4, PLPP2, SLC1A5, TXNL4A, POLR2J, DCTPP1, ATG4B, TRAP1, PSMD3, HLA-A, GIPC1,
POLR2I, CLIC1, NFKBIB, SGTA, PLEKHJ1, ILK, EMD, FAAP20, AVPI1, P4HB, SNX8, RAP1GAP2, HSF1, CYB5R3, TPRA1, HSPA8, ATP5MF, TSC22D4, NDUFS8, PAXX, C8orf33, OAZ1, GALE, NFKB2, RAD23A,
NPM3, MIIP, MRPL54, PYCR1, DLGAP4, ALG3, GRAMD1B, RPL28, PRELID1, SSNA1, SERF2, SUN2, CDC37, MRPL12, INTS3, SCAMP3, EMC6, TSPAN4, POLR2E, MGLL, SDF2L1, MRPL36, KRT81, TUFM, UROD,
BAX, TAPBP, RRP1B, PTRH2, TIMM10, IDH3G, TMEM115, CMTM3, NDUFA13, PSMG4, ELOB, USP36, HDGF, CANT1, WDR13, SDHAF1, DPM2, NDEL1, MT1H, ABTB1, TSSC4, DPP7, RPL29, RFTN1, DNTTIP1,
DNM2, MGAT5, TIMM50, TARS2, PPP1R16A, URM1, PSMD4, AEN, INTS11, GRINA, PEA15, NR2F6, RRP7A, OXLD1, DPH2, F12, PLK3, CLPTM1, TXNRD2, TSPAN5, YKT6, UBA52, FAHD2B, CNN2, COX5B,
MCL1, MPST, EVA1A, LTBR, YRDC, MOGAT1, ZFAND2A, RNF40, ANTXR2, ATAD3A, PXDN, B9D2, FASTKD4, VASP, SSR2, DDA1, FLNC, SHISA5, NRBP1, RNASE1, NT5DC2, MANBAL, ACTG2, NELFB, REEP4,
BOLA2B, SPNS1, MRPL13, ARPC2, POLRMT, MROH6, HYAL2, ATF4, CHST11, QSOX1, DYNLRB1, RABAC1, SLC27A4, MDH2, OCIAD2, UXT, CUTA, NTMT1, TMEM214, MED15, ITM2C, SLC7A5, CALB2, NDUFAF8, MAD2L2,
MICALL1, RPLP1, ENTPD6, UBE2S, LRWD1, NRIP3, CAVIN1, SIRPA, JMJD6, TMBIM6, PRPF19, PISD, SURF4, CENPT, CAPN1, KLHL18, TEX261, MBOAT7, TMBIM1, ELOF1, KIRREL3, IL27RA, TNPO2, CLUH, GPATCH4,
DCDC2C, WWC1, GNA12, NDUFB8, AREG, GDI1, SPOCD1, FAM174C, PRICKLE1, PHB2, TLCD5, KRT6A, RNF26, DMKN, NOP53, TMEM160, TNIP2, SLC6A4, UQCC3, CFAP157, RAB31, SMOC1, PTTG1, ITGB5, MTMR14,
RPP21, PWWP2B, SCG5, AP2S1, TMUB1, MVD, MAPKAPK3, MSRB1, CSRNP1, ERGIC3, SLC25A39, GSK3A, TRAPPC3, POTEF, ARHGDIA, DRC4, CCDC137, TRABD, IL4R, PTPRN, FASTK, PPP1R15A, NXF1, GPAA1, SRF,
BUD23, RPS26, DCXR, MRPS15, NPPB, MDFI, CLPP, TMEM171, RNF223, ATP6V0D1, C19orf25, NKX2-5

Decreased expression (389):
TUBB PCLAF DHRS2 TMSB4X TPM1 CLPTM1L MAGED1 WDR76 TRIM16 EDN2 MCM3 BMP4 RRM2 NREP TMEM37 ID1 CPA4 PLCXD1 MLLT11 MCM6 TUBA1B CXCL14 TUBA3C TUBB4B MAB21L4
LOXL4 TUBA1A HAPLN1 PCLO BEX3 CYB5A PLAC8 TYMS ACKR3 ARHGEF40 LRRN1 DUT GADD45B STMN1 HRCT1 TOP2A FEN1 BMP5 C1QTNF2 HSD17B4 MN1 ZKSCAN2 ZNF404 FAM111A GLO1
GINS2 UCP2 BEST1 PRAME COL1A1 SNAPC1 TMSB15B CIRBP KANK2 LMCD1 ARL6IP1 HMGN3 HNRNPDL PIK3R3 HSPA1A XPC FOXS1 ANP32B NPC2 MCM7 UBR7 TPT1 ACAA2 AMIGO2 DNMT1
SCX ARL4C GLYAT GINS4 AKIP1 FGF13 AMPH TUBA1C SLC38A2 RUSC1 EID1 NAP1L1 ANXA10 HNRNPA3 NFKBIA TUBB2B PRIM1 NMT2 POLE2 CBX2 FTH1 KTN1 SERTAD4 DYSF NDN
NEFL CALM2 ALOX5 TUBA4A MIMS2 GSTM4 RPS20 PFN2 CSTF2T HDGFL3 SMAD6 MUSK GABRB3 RBBP8 ARHGAP29 DDX17 KREMEN2 SPACA6 CBX4 CAV1 KRT10 MCM5 SCD RNF187 TRIM5
EEF1A1 PTGR1 CDC6 YY1 RBM3 ZNF627 RHOBTB3 DONSON ESCO2 TMED10 CTSL MAGEF1 SKA2 MSMO1 MAP1B VMP1 SOX4 DNAJC9 AJUBA RPS27L TPGS2 HPS4 NOTCH3 CBX5 RNF213
RAB7B WNT11 PPP1CC ALDH3B1 HAUS4 TSPAN3 ERG28 RAB26 TNS3 SVIP ZXDB GABARAP TNFSF9 CFH TMPO CNPY4 SALL2 HERC6 ADGRD1 MELK GLS2 POLD3 CDK4 HACD3 PCNA
ZMIZ1 DEMA1 DUSP12 CDCA7 PLCE1 TADA1 TUBB2A RPS4X CDK1 ANXA5 NIN PARP2 CCNG1 SUOX MAP3K20 ADGRG1 MAGT1 COG1 PLCD1 APOBEC3B TP73 FZD2 KCNH2 ADNP MTHFD2
COMMD3 SRSF2 OSTC NDUFS2 TCEAL2 SVBP LAMA5 SYNPO CHAF1B XPO1 RTRAF ASB8 MYH10 EXOG MPC1 ENAH YWHAQ GKN1 KRT80 HDAC2 MTHFD1 SHISA9 PCDHB16 VPS26A ALDH9A1
SLBP ARL6IP5 RAB11FIP1 RMI2 ARID1A KPNA2 CTSV MSL1 HNRNPA2B1 SIN3A BLOC1S6 DCBLD1 SUMO2 GCFC2 DNAJC25-GNG10 GSN SMAP1 EDIL3 TAF12 ACOT1 VAPA CLTC STAU1 RNF11 METTL9
PEX2 DERA SESTD1 DCP2 CAMK4 KHDRBS1 SRP9 TEX30 CXXC5 PAPSS1 MPPE1 USP1 CMTM8 SPARC CCDC80 UNK HTATIP2 C1orf174 ID2 BRCA1 HENMT1 RAB11FIP4 MXD3 FSTL1 SPTLC1
UGP2 CLSPN PPIC TCP11L1 OLA1 MTA3 ARL3 POLR1A FBXO2 FOXO6 ACSL3 GOLGA4 ATAD2 ASCC1 ERBIN GPNMB C11orf71 PLK2 FIGN MATR3 JUND NR2C2 SLF2 QSER1 PKP2
CSE1L PRKD3 ATP5PB RPS12 TUSC3 MAGEC1 NUCKS1 PITPNB HNRNPA0 MRPL33 INIP CHMP1B CREB3L4 CCNG2 BABAM2 FXYD6-FXYD2 HNRNPR ANXA7 PAPOLA PUM2 UBE2V2 WTAP VASN MAT2B SEPTIN2
HNRNPD ECI2 FKBP3 DDIT4 SERPINH1 TUBB6 RNF115 SLC25A15 GANC POLR3GL NXN ZWINT MBOAT2 CENPN NUP62 FBXO9 LRIG1 SERBP1 CSRP2 TRIAP1 KMT2E PRKDC SYNC VXN ZC3H15
PEX13 TNNT2 PIK3C2A HINT1 NCKAP1 ABLIM1 PXMP2 GNAS LRRC37B RPRD1A SRSF4 CTSC LDLRAD4 MED28 SRSF3 NBDY IDH1 CARHSP1 NLN GXYLT2 CDK2AP1 RAVER2 SETD9 GTPBP3 SBK1
CS RORA PTCH1 ARFGAP3 SECISBP2 GTF3C6 KALRN SMAD7 BCL2L11 DEK PALLD ZNF326 VEZT DBF4

Link: https://pubchem.ncbi.nlm.nih.gov/compound/6167
